CDK18
Homo sapiens, Harmonizome dataset LINCS L1000 CMAP CRISPR Knockout Consensus Signatures

cyclin-dependent kinase 18.  (NCBI Entrez Gene Database, 5129)

Link: https://ncbi.nlm.nih.gov/gene/5129
Set type: gene perturbation
Association: gene-gene associations by differential expression of gene A following perturbation of gene B
Measurement: gene expression by L1000 assay

Increased expression (248):
LTF, S100P, PCNA, BASP1, SAT1, IRS2, NEAT1, RXYLT1, TNFAIP3, COL4A5, NBPF10, RARRES1, BTG1, SHTN1, MNDA, SLC24A3, DMXL2, CRISP3, KRT23, MS4A3, MPO, RNF167, EHF, IL6ST, LGALS3,
EIF6, GLUL, CAMK2N1, COBL, PNN, AREG, CA2, ANO1, RPS4Y1, GNAS, DCBLD2, CYP4F3, MSMB, ANXA3, FOSB, STAT1, EPCAM, RIN2, TACSTD2, EIF5A, CYBB, WSB1, PLCB4, PGD, GUCY2C,
GABRP, FYB1, PDE8B, FCN1, PLOD2, RAD23B, NR4A2, KYNU, PSAP, CDKN1A, PLAUR, EIF2S3, SLC25A37, SCARB2, UPK1B, DDX11, PPM1H, NACC2, MCL1, DIRAS3, GREB1, CEACAM8, RNASE2, ZBTB38, RSRP1,
S100A12, G0S2, CAPN6, AKIRIN1, CRK, HACD3, MMP8, PER2, SSX2IP, FOXC1, CYP1B1, GALNT7, ELANE, CYP2E1, MTF2, C5AR1, TSC22D1, BCL6, EIF4B, GNA13, CAMP, PILRA, MGAM, AZU1, SLC22A4,
OLR1, BAMBI, NPTXR, DLG5, CDS1, PCDH9, CD9, MMP9, SIK1, CSF3R, SLC26A2, ERLIN1, BRD2, DEFA4, FKBP5, CYP24A1, CLDN7, RAB14, SERPINA1, GANAB, ITGB3, GRB14, BBX, FTH1, FPR1,
AGR2, AQP9, CXCL8, INSR, MBD2, LYN, PER1, RNASE3, CSRP3, BPI, ZNF721, IQCK, TBC1D8, GNAQ, PRNP, ARG1, ZBTB18, MEIS1, CLDN8, RASSF2, KIF5B, PAPSS1, FGG, JAG1, TYMS,
SUSD6, ADD3, ASAP2, PRTN3, MAGEA3, MAFB, NR2F2, WIPI1, TOX3, BTG2, FRS2, PEG3, EYA2, FNDC3B, ACSL3, HMGA1, PNMA8A, MAX, PARD3, ASXL2, CPD, NCOA4, F5, PIK3CB, INSL4,
P2RY13, CSTA, NME5, PADI2, CKS2, DNAJC6, ZNF91, ARL3, OGA, KRAS, AHCYL1, CLDN10, NCF1C, NAA15, DRC9, EREG, IER5, YAP1, CTBP2, AZIN1, SLC16A4, DHDDS, MARCKS, GTF2I, RDX,
COL1A2, NPIPB3, WFDC2, TLR4, SGPL1, YPEL5, PUM1, TNFRSF10B, PTP4A1, TJP3, ECPAS, KRT7, APOBEC3B, CLMN, SCGB2A1, ELF5, PSMB7, CLEC7A, TFF1, GSR, MAPK14, ZMAT3, GPI, SERPINA3, CTSB,
CCDC6, DSP, SOD2, MID1, PIK3R1, TRIOBP, SLC6A14, SCD5, CXCL1, EGR1, SLC2A3, MUC5AC, TCN1, SNHG32, YWHAZ, PCYOX1, NCBP2, KLF5, CPM, FXR1, ZNF331, NOLC1, AMPD3

Decreased expression (248):
CXCL14, RNPS1, HPGD, HOPX, GLS, TXNDC9, CEP15, TMSB15A, COMP, TIMP3, SPINK1, IL13RA2, CLEC2B, LAMP5, ELN, PPP1R3C, JCHAIN, CRABP2, PLA2G2A, CASP10, PLS3, MMP2, RTN2, LSM5, MFAP2,
P3H2, FEZ1, FRZB, NNMT, TSPAN7, SPRY1, FBLN1, ADGRF5, ACTC1, COXFA4L2, SPON2, GJA1, ITGAE, CKM, TNNC2, NFE2L2, PKIA, ZW10, MDFIC, PLVAP, MELK, IL32, TTN, EXT1, NDRG1,
COL14A1, DYNLL1, KRT14, TM4SF1, ADIRF, CLEC3B, ACTA1, IGFBP6, SLC38A1, GLO1, RNASE1, FABP4, ASPN, PCOLCE, PDGFD, NFATC3, CRABP1, NDRG4, ENPP2, FHL1, TPSAB1, DES, ICAM2, BGN, SLC25A1,
SLN, FASTKD5, TNNT1, PLIN2, HSPB7, TNNI2, UBR7, BCAT2, TAGLN, MFAP4, ECM1, NDNF, PMM2, RASIP1, TNNC1, MYH2, FAM3C, CD93, RAPGEF5, SPINK4, KLHL41, REG3A, CD320, DHRS7, PTGIS,
RGS13, SLCO2A1, KDR, SDC1, AKR1C3, MOXD1, KIF20A, LPCAT1, CLCA1, THBS2, MYL2, NIT1, MB, HPGDS, PLK1, GSTA4, TSPAN13, FST, ATP11B, CAVIN3, THOC6, HOXD1, LGALS4, STMN2, SUPV3L1,
PRKD3, RNF128, NES, SST, RCAN2, SLIT1, KRT1, XIC, STK10, AQP3, DIPK1A, DCN, CD69, KRT20, DSG3, FABP6, CAV1, MYBPC1, EEF1A2, SOD3, SKIC8, TNNI1, MFAP5, MYL1, VPS72,
FLT1, FBLN2, MYL11, FGFR1, LCP1, PRUNE2, CHRDL1, FXYD1, S100A2, ISLR, ABCB1, IRAG2, TMEM204, SFRP4, HSPB8, AEBP1, ITGA4, SERPINI1, PLEKHM1, PYGM, NPTX2, CRIP2, ACKR1, MEOX2, CD34,
PAPSS2, ZDHHC13, DEPP1, ADGRG6, ACSL5, COL6A2, EMP2, NEFH, MN1, DNAJB6, COLEC12, ACAA2, PLN, FGFBP1, TP63, BNIP3, CLTB, CPE, NAT1, PRELP, HSPG2, DEFA5, LUM, LOC283683, CCNC,
AZGP1, PDLIM3, P2RX5, KRT2, VWF, SFN, NXN, ARG2, MMP3, ANGEL2, CA9, MEST, RECK, TGFBR3, HEPH, RGS5, LRRC15, DCK, SEMA3C, NCAPD3, MYOT, PDE4A, SCGN, EGLN3, DOK5,
TRIB3, MFNG, CD8A, WASF1, ID1, CDH5, PIN1, LAMP3, PDE2A, PENK, CHAC1, REG1B, GSTT1, FAM234B, DEFA6, FMO5, UGT2B17, PTGER4, TMEM106C, PCSK1N, SPRR1A, S1PR1, C1R
